# CPC019 HEPG2 6H-BRD-K20000640-10.0

Organism: Homo sapiens
Source: Enrichr library LINCS L1000 Chem Pert
Set type: genes differentially expressed after treatment with a drug or compound
Resource: https://clue.io/

Up-regulated or higher (71):
ADGRG1 AICDA AKAP13 ALG12 ANAPC5 ANKRD12 APOOL ARHGAP11A ATP5PF AURKA BIN3 C5 CASKIN2 CCDC144A CD40 CD81 CDC14B CHRNA2 CLN3 COCH COPZ1 CTRB2 DBH DCAF11 DLEC1
DTX2 EI24 ENPP1 EP300 EPHX2 FAM149B1 FBXO24 FUBP1 GYG2 HMBS HSPH1 IGHM INHBE ITGA4 MVB12B NFIB NPBWR2 NRXN2 OLFM1 OXA1L PKLR PLS1 PLSCR2 PLXDC1 PLXNA1
PODXL PPARG PPP2R5D PRPF18 PUF60 RASA1 REEP4 RFX1 RPL18 RRP12 SASH3 SLC29A1 SLC38A7 SLC3A2 SOX11 SSTR3 TBC1D1 TGM2 UGCG ULK2 WFDC8

Down-regulated or lower (12):
- CHRNG (cholinergic receptor nicotinic gamma subunit)
- DHRS9 (dehydrogenase/reductase 9)
- FLT1 (fms related receptor tyrosine kinase 1)
- HSD17B6 (hydroxysteroid 17-beta dehydrogenase 6)
- ITGBL1 (integrin subunit beta like 1)
- SH3BP5 (SH3 domain binding protein 5)
- CALCA (calcitonin related polypeptide alpha)
- RFX5 (regulatory factor X5)
- ST7 (suppression of tumorigenicity 7)
- CEBPD (CCAAT enhancer binding protein delta)
- CDK5RAP3 (CDK5 regulatory subunit associated protein 3)
- RAB27A (RAB27A, member RAS oncogene family)
